Organism: Homo sapiens
Source: CM4AI KOLF21J CRISPRi Gene Perturbation Atlas, Harmonizome

Up-regulated genes (268):
SHISA8 FLT3LG ST7 SLC22A9 GNAT2 CFAP107 CCDC43 RHOC S1PR5 ADCY4 NLRP7 TEX11 SERF1A OR2A25 TMEM213 EIF4G1 TMBIM4 SLC6A17 DDX4 KCND3 TNFRSF19 SMIM36 ESRRB KLHL35 TAF4B
NPTX1 MMP10 GTSF1 POU5F2 MYO1H KCTD1 ZNF593OS TTC21A FERMT3 KCNMB1 PRRT1 PTGDS C1orf53 TNFAIP8 CA1 TRPC7 POSTN DDX43 PDF GDPD4 MYO7A HCRT KIAA0586 ITGA11 PDE3A
BBS5 RSPH1 HSPB9 OTUD3 PFN4 STARD9 DBH C3 ASB7 CST4 MATK ARFGEF1 CCL5 FCRLB CYSLTR1 LORICRIN CYGB CHCT1 MYADML2 GIMAP2 ASAH2 ZNF843 THTPA EPAS1 PROC
POM121L2 TMEM238L F2 ACSL5 COL15A1 MT1G PDCL2 AGO2 CATSPERD PPIE RERGL BGLAP ZNF285 TAS2R19 C11orf86 RTL9 RNF17 SLC22A1 CD160 SYNCRIP CD86 NWD2 STAC2 MRPL57 SULT1C3
CENPM NPIPB8 LOX TSSK6 PTGER2 FOXP2 EBI3 CEP350 ZCCHC12 TMEM121 CAMK2B RNF222 OR2A5 SH2D7 IL31RA PABPC1L2A GPR6 PLGLB1 SPINK14 OR2A7 C6orf163 OPRM1 PRR35 ELOA2 IMPG1
SLC35D4 DUOX2 EVI2A NUTM2F DNAJB13 UBE4A CHCHD5 PCDHA3 ACTL10 APOBEC4 GP1BA PGLYRP1 DNAH8 CLEC20A C8orf48 CYP2A13 RYBP CTAGE9 NR5A1 MSMP NGFR HMGCS2 DEPP1 RGL3 RNASE1
ZNF597 RRH CXCL14 TLR2 CCDC166 TUBA3D SAMD5 SFTPD ZGLP1 PARP3 ULBP3 TMEM225B BMP8A DUOXA1 GIP NEO1 TUBB6 SLC17A6 PRSS41 CNGB3 CPLX1 LRRIQ3 ITGBL1 BCO1 ADAP2
CEL DNAAF19 FBLN7 VPS13A BCAS1 MAP3K2 SHC4 SELENOV SORL1 HSPBAP1 BRINP3 OTOGL AXDND1 PKP1 CDO1 TMEM132E ERFL SPATA24 HLA-DQA2 AXIN2 AGT HAS1 TMED6 CARMIL1 MS4A12
NAF1 PCDHB6 KCNJ2 SPMIP2 LAIR1 CLC ZNF491 SNTN PLXDC1 RHCG PTGR1 MTMR11 CHRNB3 LHFPL1 IPMK MOSMO ABCA10 GJA3 CX3CL1 ZNF862 C17orf114 TUG1 TMEM86B GUCY2F ACKR5
ZBTB16 CAMLG MYOM3 KASH5 SERINC4 GABRA6 NLRP3 RNASE4 PRTN3 GLP2R PKIG PLEK2 ARSB OR2AT4 GNB3 CIB1 GAPDHS SYCP1 RPL3L DAND5 MCM5 METTL13 ANKRD17 SMIM43 EGFL6
DCLK1 CUL2 KCNE2 SUSD2 ANKFN1 IL13RA1 CHRND CPHXL PCDHB10 AGTR1 ITLN2 UBQLN3 TRIM31 NXF2 OR2H2 TAS1R1 CFAP276 NBPF8

Silenced gene: PPP1R7
